# Serpina3 Keratinocyte Promotor Lesion GSE102000 1

Organism: Homo sapiens
Source: Enrichr library RNAseq Automatic GEO Signatures Human
Set type: genes differentially expressed between conditions of a GEO RNA-seq study

Up-regulated or higher (249):
RBM24, C1orf74, ZNF658B, TIMP2, PSG11, DYNLT3, ARL4C, SH3RF3, DONSON, HDAC9, GTF2H2C, MARCHF4, ZNF415, PROS1, SHC4, B4GALT6, PTHLH, TMEM231, TCHH, VIM, PEX5L, HMMR, GTF2H2B, CCL20, NBPF10,
SRGAP2B, PADI1, ZFP28, KRTAP5-2, MVB12B, SSU72L2, REPS2, ITM2A, GTF2H2C_2, CLDN11, RIPOR2, SLC39A8, SKIL, RHOBTB1, DCBLD2, KLHL27, APOLD1, LDHAL6CP, MYCN, ZNF799, TSPYL5, LRRC37A, PDGFB, FAP, DAB2,
SLCO2A1, RP11-927P21.5, ZNF14, HMGCS1, ARHGAP18, MYH16, WIPF3, RP11-318A15.7, CMYA5, ERVV-2, RAP1GAP, TDRD6, RAD51AP1, ARPC4-TTLL3, MANEAL, ARRDC3, TPD52, FBN1, SPRY1, NCKAP5, RP1-4G17.5, ZNF702P, PRKG2, BTBD8, HS3ST2,
ZNF417, OSBPL1A, PSG6, ATP8A2, NAALADL2, FEM1C, ZC3H11B, DTWD2, AC009237.8, LGI2, RP11-385D13.1, SUMO1P3, CTPS2, ADAMTS12, SPATA13, DEPDC1, MRPS31P4, CPPED1, PMP22, ENDOU, ADA2, NFATC2, CABYR, ADAMTS14, ROBO4,
PSG7, KIF27, CEACAM1, SLC25A13, MXRA5, RIMS3, ZNF441, STYK1, CYRIA, RANBP17, PODXL, TXNDC16, GPAT3, AK4P1, EEIG2, SETDB2, DYSF, MRAS, GCA, FOCAD, SERPINI1, GPCPD1, VPS50, SLC16A4, COL22A1,
RASSF3, SUCO, FHIP2A, SESTD1, BATF2, SCN8A, COL15A1, RAB3B, VTCN1, CTNNB1, SNX9, HSPA1L, ZNF365, MACC1, XKR4, HMGA2, NAMPT, SOD2, PHC1P1, NOS1, TMEM182, BCAT1, LIF, TMPRSS11E, PALM2AKAP2,
IGFBP7, RHOBTB3, TEK, ZNF311, ORC3, SLC7A2, TNF, PSG4, MARCHF7, ME1, GCH1, TRPV2, AL592183.1, ZNF223, MEST, PHYHIPL, CXCL5, PTPRJ, SLITRK6, PPIAP22, CTD-2583A14.10, KYNU, GXYLT1, ODAPH, CGREF1,
CXCL3, NSUN7, UBE2W, HHAT, PGCKA1, FAM185A, ZEB1, TMEM144, SGTB, TIGD2, BMS1P4, ZNF525, TSPAN2, ZMYM6, WNT9A, BRCA1, PRRT4, HSPE1-MOB4, MME, INA, SYS1-DBNDD2, ANKRD31, C1GALT1, MAGEE1, EDAR,
ICAM1, SYT1, VCAN, PSG2, MAMDC2, PABPC4L, TMEM255A, MYOM1, TRNT1, RUBCNL, RPGR, TLR1, WNK4, PTPN5, GNL3LP1, THNSL1, GPC4, RP11-500M8.7, CHRNA9, PLAU, TRAF3IP3, RP3-382I10.7, CAST, JAZF1, KIF26A,
AGAP12P, INPP4B, PLA2G7, HDIP1, KLK14, OSTM1, MEOX1, ZCCHC24, SLC35G1, KDELR3, TFCP2L1, UBE2FP1, CH17-258A22.4, C7orf57, SLC35A3, NT5E, TNFSF4, PSG5, PSG8, KIAA1549L, IL7R, ADAM19, RAB8B, ERO1A

Down-regulated or lower (250):
ABTB1, AC002398.9, AC004813.1, AC009022.1, AC016142.1, AC104981.1, ACAA2, ADAP1, ADAT3, ADM, ADM5, ADRA1A, AKR1B1, AKR1C1, AL133335.1, AMY2B, ANKRD16, ANKRD9, AQP3, AQP5, ARC, ARG2, ARGFXP2, ARHGAP40, ARL4D,
ARMC7, ARSI, ARTN, ASS1, ATP1B3, B9D2, BAP1, BCAM, BGN, BICDL1, BMP4, BMS1P2, BORCS5, BRAT1, BTBD2, C15orf62, C1orf115, C1R, C6orf141, C8orf82, CA14, CACNG8, CAMK2B, CATSPERH, CCDC102A,
CCDC57, CCNA1, CD101, CD226, CDK3, CEBPD, CENPP, CHI3L1, CIDEB, CIMAP3, CLASRP, CLDN15, CLDN17, CLUH, COQ8A, CORIN, CRNN, CROCC, CTD-2576F9.1, CXCL14, CYB5D2, CYP2W1, DLEU1, DLK2, DMPK,
DNAH2, DOC2B, DPH6, DUS3L, DYRK1B, EBF4, ECHDC3, ECSIT, EDN2, EFNB1, EML3, EPHB6, EVA1A, EVPLL, EXOSC5, FAM27E3, FKBP1C, FKBPL, FZD2, GAL3ST4, GIT1, GJC2, GKAP1, GPR37L1, GPRIN2,
GRK4, GTF2H2, H4C14, HAP1, HIF3A, HMGB1P3, HR, ICAM4, ID1, IDUA, IGFBP3, IL11, IMPA2, INSC, INSYN1, IRF2BP1, IRX2, IRX4, ISYNA1, JAG2, JDP2, KAT2A, KHK, KRI1, KRT16P2,
KRT37, LAMB2, LGALS9C, LMF2, LMOD1, LRRC27, LRRC74B, LRRC74BNL, MAB21L3, MAF1, MAMDC4, MAZ, MOB3C, MSRB1, MXD4, NAB2, NAGPA, NAIP, NDUFC2-KCTD14, NMNAT3, NOS1AP, NRF1, NRM, NUDT7, OLAH,
OTOP2, OVOL2, P2RX7, PEPD, PFKFB4, PHYHIP, PIAS4, PLIN2, PNPLA5, POMC, PPP1R16A, PRR22, PRR5, PRR9, PRSS36, PSAPL1, RAB20, RASA4CP, RASSF10, RFLNB, RHOT2, RNF126, ROM1, RP11-1212A22.4, RP11-215A21.2,
RP11-408P14.1, RP11-411B6.6, RP11-480I12.9, RP3-337H4.6, RP5-1000K24.2, RP5-864K19.6, RP5-994D16.12, RPL35P5, RPL3L, RPP21, RPSA2, RTN2, RYR1, S1PR5, SAFB2, SAXO4, SCLY, SERPINA3, SGF29, SH2D3A, SH2D5, SHANK3, SHFL, SIM2, SLC1A6,
SLC25A6, SLC27A3, SLC27A4, SLC47A1, SLC52A1, SLC68A1, SLC6A2, SLC7A7, SPATA7, SPRR2C, SRRT, SSBP4, STK11, STMN3, STRC, SULT1A3, SYT8, TARBP2, TEPSIN, TGFB1I1, TGFBR3, THOC6, TMEM102, TMT1A, TP53AIP1,
TRIM11, TRIM61, TRIM72, TRMT10B, TSC22D4, TTC39C, TWIST2, UCK1, UCKL1, UGT1A7, UNC93B1, UPK3B, USH1G, VCF2, VNN3P, VSIR, WASH4P, WDR6, WNT4, ZBTB7C, ZNF219, ZNF395, ZNF446, ZNF747, ZNF783

Study: GSE102000
